# AA-92-NW83_0.01uM

Organism: Homo sapiens
Source: Harmonizome dataset NIBR DRUG-seq U2OS MoA Box Gene Expression Profiles
Set type: drug perturbation
Association: gene-drug perturbation associations by differential expression of gene following drug perturbation
Measurement: gene expression by RNA-seq

Dose=0.01uM, Lfa 878, LFA-1/ICAM-1 Interaction Inhibitors targeting ICAM1 (Novartis, 449170)

Increased expression (57):
BUD31 PPDPF RPS14 LGALS1 RPS5 RPL18A ATOX1 NDUFA11 RPL36 UBC UQCR11 ELOB RPL18 RPS15 ROMO1 RPL37A FAU C19orf33 SNRPD2 RPS3 VIM RPL35 RPS19 RPS27 ATP5MF
COX8A RPL35A S100A9 NAA38 MFGE8 BLVRB NDUFB9 POLR2L RPS10 MRPL14 RPS15A RPS18 RPLP2 NDUFA13 COX6B1 C12orf57 TMEM9 MRPL36 UQCR10 EIF5AL1 MZT2B MRPL41 RPL31 FES GUK1
RPL38 DDTL NDUFA3 RPL13A BLOC1S1 COX5B PSMB6

Decreased expression (11):
STAM, CDIPT, PSMF1, PEBP1, EXT2, SNX12, MAGEA4, DPYSL4, KTN1, MCAM, TAC4

Link: https://pubchem.ncbi.nlm.nih.gov/compound/449170
